# Insoluble Proteins Decreased In Hippocampus Of 5 Wk R6/2 Mice Vs WT PMID29166617

Organism: Mus musculus
Source: Enrichr library HDSigDB Mouse 2021
Set type: gene signatures collected for Huntington's disease research
Resource: https://www.hdinhd.org/

Genes (33):
Slc4a4 Arhgap5 Hepacam Unc13a H2az2 Endod1 Map1a Dip2a Ddx23 Hspa8 Srsf7 Kif17 Pdap1 Ndrg2 Kif3a Pds5a Tra2a Dync1i2 Atp1a1 Myo18a Arhgap23 Spred1 Dnaja1 Unc13b Ckb
Tuba4a H2az1 Aco2 Ddx5 Ckm Nop58 Rabl6 Iqsec1

Study: PMID:29166617
